Organism: Homo sapiens
Source: CM4AI KOLF21J CRISPRi Gene Perturbation Atlas, Harmonizome

Up-regulated genes (269):
PCDHA8, CRYBA1, TMTC2, MXRA5, USP50, LOX, C16orf78, OXT, C1QTNF2, SYT15, SLC2A9, PCK1, NR5A1, APOBEC3H, ZNF536, ADAP1, TYRP1, ZFYVE16, YIPF1, CAMK1, CLCF1, NIPAL4, CDH10, ZNF667, SWI5,
BARX1, DEFB109B, PTGDR2, ATOSB, LOC107986837, SLC35G2, GTPBP6, SCARA5, UBE2QL1, SLC26A4, CBS, GOLGA8N, ARL13A, ADAMTS18, OR52N2, C7, IFI6, PRR19, CACUL1, OPRM1, IDO2, C11orf96, GLIS1, ABCA4, CEACAM16,
HIC1, DHRSX, RSPH10B2, C6orf163, MPIG6B, SPATC1, C18orf54, CEPT1, RABEPK, HTR3C, VSIG10L2, KRTAP13-4, FUT6, RSPH4A, EYA1, CCDC38, ARHGAP15, HBM, VWA5B1, B3GNT3, SH2D5, TIGD3, CCDC87, CAMK1G, ATP1A4,
STAB2, CWF19L1, MAPK8IP2, SIK2, NKX6-2, KCNRG, AFG3L2, GMFG, TAS2R43, NEK1, GALNT5, NHLRC1, CLINT1, MZB1, OTOA, TCF21, IRF7, ANXA8, FXYD2, SELPLG, FABP12, FAM120AOS, FAM177B, NSG2, ASAH2,
EPC2, FAM228A, SPTB, STAT1, PPIG, PCDHB6, ACADL, PRSS21, MEIS2, EIF3CL, MYO1A, ADGRE3, PABPC1L2B, PCDHA4, KLK6, MS4A13, PLPP6, FADS6, CATSPERH, LY6L, HSH2D, CD27, CHRNA2, ANKRD1, PHF24,
TUBA8, FGF7, FAM24B, KRT80, CHL1, SMARCD1, MORN3, SST, ARHGAP45, NLRP10, CFP, GATA3, NUTM2A, HMGCS2, LRTM2, UBE2Q1, PAX9, SCN10A, SMAD7, TYROBP, SLC5A11, SMURF2, GPR78, RADX, TP73,
WNT4, ABCA3, CARS2, CEBPA, TEX13C, TNFRSF6B, COL15A1, TSPO2, SCRT2, SGPP2, RAPSN, LGI1, NGB, DEGS2, STARD6, EXTL1, C11orf86, APBB1IP, NPIPB9, RAB27B, CRAMP1, UTP11, SERPINA10, NKX6-3, CGGBP1,
VXN, BOLA2, GOLGA8O, PCDH12, MSX2, PCDHGA11, IRX1, NMUR2, ERGIC1, TCF25, ATP6V1G1, FES, P2RX1, ARHGEF33, KASH5, RBM12, RUFY4, C1orf202, TMEM82, MOV10L1, TMEM151B, FLI1, TBX10, FBXO45, CNR2,
TIMD4, MYBPC1, CFAP97D2, C1QL3, TMEM151A, FAT2, FAM222A, ALKAL1, ZPBP, SPEGNB, KY, CFAP74, CD99, MYH13, ZNF492, LRIT3, GARIN6, TUBGCP3, RNF148, SLCO2B1, GNA14, PEBP4, ZMAT2, MYLK, NUMA1,
TAS2R19, ZNF74, HLA-A, OVCH1, TMC6, SMIM35, OR4D1, ITGAD, FGR, PLEK2, DPPA3, CRYAA, SLCO1C1, POPDC2, HRH1, PI15, DAGLB, EFCAB12, KYNU, RTP1, CD274, RIBC1, TMEM255A, KLF2, TNK1,
C22orf39, CFAP276, MRPL21, EAF1, ZNF324, UMODL1, MESP2, GPR61, MKKS, LRRC31, ABCA9, CIDEA, HES5, BHLHA15, SLC10A4, EFCAB3, RELN, ELOC, C2CD4B

Silenced gene: WBP1L
